# CPC006 SW480 6H-bjm-ctd2-9-10.0

Organism: Homo sapiens
Source: Enrichr library LINCS L1000 Chem Pert
Set type: genes differentially expressed after treatment with a drug or compound
Resource: https://clue.io/

Up-regulated or higher (90):
- ABCA1 (ATP binding cassette subfamily A member 1)
- ADAM22 (ADAM metallopeptidase domain 22)
- ADH5 (alcohol dehydrogenase 5 (class III), chi polypeptide)
- ADRA1A (adrenoceptor alpha 1A)
- AFF1 (ALF transcription elongation factor 1)
- AK2 (adenylate kinase 2)
- ALDH7A1 (aldehyde dehydrogenase 7 family member A1)
- ANXA2P1 (annexin A2 pseudogene 1)
- AQP1 (aquaporin 1 (Colton blood group))
- ARHGAP33 (Rho GTPase activating protein 33)
- ARHGAP35 (Rho GTPase activating protein 35)
- ARID5B (AT-rich interaction domain 5B)
- ATP1A1 (ATPase Na+/K+ transporting subunit alpha 1)
- ATP2B1 (ATPase plasma membrane Ca2+ transporting 1)
- ATP6V0A2 (ATPase H+ transporting V0 subunit a2)
- ATXN10 (ataxin 10)
- AURKA (aurora kinase A)
- BAHCC1 (BAH domain and coiled-coil containing 1)
- BCLAF1 (BCL2 associated transcription factor 1)
- BEX4 (brain expressed X-linked 4)
- BFSP1 (beaded filament structural protein 1)
- BNIP3 (BCL2 interacting protein 3)
- C11orf71 (chromosome 11 open reading frame 71)
- C5 (complement C5)
- CCDC59 (coiled-coil domain containing 59)
- CCKBR (cholecystokinin B receptor)
- CCL25 (C-C motif chemokine ligand 25)
- CCND2 (cyclin D2)
- CCR9 (C-C motif chemokine receptor 9)
- CD40 (CD40 molecule)
- CDC27 (cell division cycle 27)
- CEP135 (centrosomal protein 135)
- CLDN7 (claudin 7)
- CLN8 (CLN8 transmembrane ER and ERGIC protein)
- CYP2R1 (cytochrome P450 family 2 subfamily R member 1)
- EMC7 (ER membrane protein complex subunit 7)
- EN1 (engrailed homeobox 1)
- ENTPD4 (ectonucleoside triphosphate diphosphohydrolase 4)
- ENTREP3 (endosomal transmembrane epsin interactor 3)
- ERBB3 (erb-b2 receptor tyrosine kinase 3)
- ERGIC3 (ERGIC and golgi 3)
- EVL (Enah/Vasp-like)
- FAM234B (family with sequence similarity 234 member B)
- FBXL12 (F-box and leucine rich repeat protein 12)
- FGA (fibrinogen alpha chain)
- FOXC2 (forkhead box C2)
- FZD3 (frizzled class receptor 3)
- GBE1 (1,4-alpha-glucan branching enzyme 1)
- GNG5 (G protein subunit gamma 5)
- GPR107 (G protein-coupled receptor 107)
- GRIK1 (glutamate ionotropic receptor kainate type subunit 1)
- GYPA (glycophorin A (MNS blood group))
- HNF4A (hepatocyte nuclear factor 4 alpha)
- HUNK (hormonally up-regulated Neu-associated kinase)
- IL16 (interleukin 16)
- ITM2B (integral membrane protein 2B)
- KXD1 (KxDL motif containing 1)
- LAP3 (leucine aminopeptidase 3)
- LOC644450
- MBNL1 (muscleblind like splicing regulator 1)
- MOG (myelin oligodendrocyte glycoprotein)
- NPBWR2 (neuropeptides B and W receptor 2)
- NPEPL1 (aminopeptidase like 1)
- NPRL3 (NPR3 like, GATOR1 complex subunit)
- NUDT7 (nudix hydrolase 7)
- PHKB (phosphorylase kinase regulatory subunit beta)
- PKLR (pyruvate kinase L/R)
- PKP3 (plakophilin 3)
- PLXNA1 (plexin A1)
- PLXNB1 (plexin B1)
- PODXL (podocalyxin like)
- PPID (peptidylprolyl isomerase D)
- PRCP (prolylcarboxypeptidase)
- RAD50 (RAD50 double strand break repair protein)
- REEP4 (receptor accessory protein 4)
- RFC2 (replication factor C subunit 2)
- RFX1 (regulatory factor X1)
- RPL18 (ribosomal protein L18)
- RTN3 (reticulon 3)
- SLC19A4P (solute carrier family 19 member 4, pseudogene)
- SLC30A10 (solute carrier family 30 member 10)
- SOX11 (SRY-box transcription factor 11)
- TAF1A (TATA-box binding protein associated factor, RNA polymerase I subunit A)
- TFAP2A (transcription factor AP-2 alpha)
- TGFB1 (transforming growth factor beta 1)
- UBE2C (ubiquitin conjugating enzyme E2 C)
- UBQLN2 (ubiquilin 2)
- XBP1 (X-box binding protein 1)
- ZNF10 (zinc finger protein 10)
- ZWILCH (zwilch kinetochore protein)

Down-regulated or lower (52):
ACAA2, ACO2, ACSF2, ACTL7A, ADCK2, ADI1, APBA1, ARHGAP25, ASS1, ATF4, ATP6V1C1, BABAM2, BCAT2, BGN, BMP10, C1orf35, C2, CALM1, CASP10, CCDC33, CCDC40, CCNB1, CD207, CEP85, CHST3,
CIRBP, CLDN15, CNOT4, COMMD4, CYLD, CYP51A1, DLGAP2, DMWD, EIF4EBP1, EPOR, FKBP1A, FKBP4, FZD7, GJB5, GP9, IL6ST, JADE2, LPCAT4, NALF2, NMT1, P3H2, PGRMC1, PSMD10, RALGDS, SDHAF3,
STK10, TOP2A
